CPC006 VCAP 6H-sb 216763-10.0
Homo sapiens, Enrichr library LINCS L1000 Chem Pert

Set type: genes differentially expressed after treatment with a drug or compound
Resource: https://clue.io/

Up-regulated or higher (68):
ADAMTS7, ADRB3, APOE, ARAP1, ARHGAP35, ARPP19, ATP2B1, ATP5F1C, ATP5MJ, AURKA, BAHCC1, BCL7A, BLOC1S1, BLTP2, C10orf95, C6orf62, CALU, CHMP6, CNTN1, COBLL1, CREBBP, CROCCP3, CRYZL1, CUL4B, DAP,
DEPDC1, DICER1, DLG3, EHD1, ELK4, FAM174B, FRS3, GADD45A, GDI2, GFPT1, GH1, GPATCH8, GRTP1, HESX1, HEXIM1, HOMER2, HTR3A, IGFBP1, INAVA, JPT2, KCNJ12, MNAT1, MRPL19, NCK2, PLXNA1,
RBM6, RGS10, RXYLT1, SCRN1, SIKE1, SLC3A2, SSTR3, TIMM9, TNIP1, URI1, USP22, VCAN, YTHDF1, ZNF512B, ZNF783, ZNF79, ZNHIT2, ZNHIT6

Down-regulated or lower (94):
ABCD3, ACOX1, ADCY9, ADK, AGK, AIPL1, ALDH9A1, ALDOA, ANK1, ANKRD12, ANKRD2, ANKRD27, ARMC8, ATP2C1, ATP6V0A1, BTN3A1, CACNA1G, CAPN1, CAPN10, CARTPT, CASP6, CCDC47, CCND2, CDC25B, CDHR1,
CHD1L, CHPT1, CLCN7, CLEC1B, CLEC4A, COA1, COPS8, CRELD2, CTNNAL1, CTTN, DNAJC15, DUSP7, EI24, ELAVL1, ERG28, ERLIN1, F7, FRAT1, FTSJ1, GABRG2, GNAS, GOSR2, GPATCH3, GPER1, GPLD1,
GPR137, GRIN1, GYPA, HIGD1B, HK1, HMBS, HROB, HTRA2, HUS1, IFNA2, INO80B, ITGA2, ITSN1, JPT2, KLF9, KRT5, LAMP2, LRBA, LYRM1, MAP4K5, MAPKBP1, MOG, NENF, NOTCH1, NPRL3,
NTRK2, OGG1, OXCT1, P2RY13, PKP3, PNOC, PRAF2, PSMD9, SMYD3, SOS2, STX16, STX1A, SYNGR3, TIMM44, TLCD3A, UBE2J1, WASF3, XPNPEP1, ZNF407
